CPC014 A375 6H-hy-50767-10.0
Homo sapiens, Enrichr library LINCS L1000 Chem Pert

Set type: genes differentially expressed after treatment with a drug or compound
Resource: https://clue.io/

Up-regulated or higher (64):
- ABI2 (abl interactor 2)
- ALG12 (ALG12 alpha-1,6-mannosyltransferase)
- ANK2 (ankyrin 2)
- ARHGAP35 (Rho GTPase activating protein 35)
- ASMT (acetylserotonin O-methyltransferase)
- ATP2A3 (ATPase sarcoplasmic/endoplasmic reticulum Ca2+ transporting 3)
- ATP2B2 (ATPase plasma membrane Ca2+ transporting 2)
- ATP6V0C (ATPase H+ transporting V0 subunit c)
- ATP8B2 (ATPase phospholipid transporting 8B2)
- BLOC1S1 (biogenesis of lysosomal organelles complex 1 subunit 1)
- BMAL1 (basic helix-loop-helix ARNT like 1)
- BRD3OS (BRD3 opposite strand)
- CASP10 (caspase 10)
- CD8B (CD8 subunit beta)
- CDKN1A (cyclin dependent kinase inhibitor 1A)
- CRB1 (crumbs cell polarity complex component 1)
- DPT (dermatopontin)
- DRD1 (dopamine receptor D1)
- EI24 (EI24 autophagy associated transmembrane protein)
- ERC2 (ELKS/RAB6-interacting/CAST family member 2)
- GABBR2 (gamma-aminobutyric acid type B receptor subunit 2)
- HCG4B (HLA complex group 4B)
- HESX1 (HESX homeobox 1)
- IGF2R (insulin like growth factor 2 receptor)
- IGFALS (insulin like growth factor binding protein acid labile subunit)
- KPNA6 (karyopherin subunit alpha 6)
- MARCKS (myristoylated alanine rich protein kinase C substrate)
- NFIB (nuclear factor I B)
- NR2E3 (nuclear receptor subfamily 2 group E member 3)
- NR4A3 (nuclear receptor subfamily 4 group A member 3)
- NRG1 (neuregulin 1)
- PGGT1B (protein geranylgeranyltransferase type I subunit beta)
- PLP1 (proteolipid protein 1)
- PLSCR2 (phospholipid scramblase 2)
- PLSCR4 (phospholipid scramblase 4)
- PLXDC1 (plexin domain containing 1)
- PLXNA1 (plexin A1)
- PLXNB1 (plexin B1)
- POLR3F (RNA polymerase III subunit F)
- POP5 (POP5 ribonuclease P/MRP subunit)
- PPP1R14B (protein phosphatase 1 regulatory inhibitor subunit 14B)
- PVALB (parvalbumin)
- PVR (PVR cell adhesion molecule)
- PYY (peptide YY)
- RASA1 (RAS p21 protein activator 1)
- RFPL2 (ret finger protein like 2)
- RFX1 (regulatory factor X1)
- RNASEH2A (ribonuclease H2 subunit A)
- RPL31 (ribosomal protein L31)
- SEC63 (SEC63 protein translocation regulator)
- SLC22A1 (solute carrier family 22 member 1)
- SLC29A1 (solute carrier family 29 member 1 (Augustine blood group))
- SLC30A10 (solute carrier family 30 member 10)
- SLC38A6 (solute carrier family 38 member 6)
- SLC3A2 (solute carrier family 3 member 2)
- SNAPC3 (small nuclear RNA activating complex polypeptide 3)
- SOD2 (superoxide dismutase 2)
- SPPL2B (signal peptide peptidase like 2B)
- SQLE (squalene epoxidase)
- SRC (SRC proto-oncogene, non-receptor tyrosine kinase)
- SRGN (serglycin)
- SRPK3 (SRSF protein kinase 3)
- SSTR3 (somatostatin receptor 3)
- UTP25 (UTP25 small subunit processome component)

Down-regulated or lower (27):
LAMP5, ADRB3, MELK, ZMIZ1, DHRS2, BSPRY, EBF2, C2, ARHGAP25, ACVR1B, NFE2L2, MTNAP1, NENF, CTSS, CCPG1, PGRMC1, ALAS1, JPT2, CAPG, CYP2A7, DNAJC9, AARS1, HSPH1, LDAH, CDHR1,
SMC4, CST6
